Set: BRD-K63630713_ethacrynic acid_VCAP_24.0_h_10.0_um
Species: Homo sapiens
Database: Harmonizome dataset LINCS L1000 CMAP Signatures of Differentially Expressed Genes for Small Molecules
Set type: small molecule perturbation
Association: gene-small molecule associations by differential expression of gene following small molecule perturbation
Measurement: gene expression by L1000 assay

Increased expression (51):
1060P11.3, ABCC5, ADIPOQ, AGR2, AKAP8L, AKR1B10, AKR1C1, AKR1C2, ATP1B1, BASP1, CBR1, COMP, CYP1B1, DDR1, DUSP3, DUSP6, ELF3, FABP4, FNDC3B, FOXO4, G6PD, GCLC, GLS, GPER1, GPRC5A,
GRN, GUSBP3, HOXC6, ID2, IGFBP3, INTS6, KYNU, LRP10, ME1, NRN1, NUDT9, PPARG, RETREG3, REXO2, RGS4, RIT1, S100P, SAT1, SERPINA3, SLC5A3, SLC7A11, STK38, TLE1, TNPO1, TXNRD1,
UCHL1

Decreased expression (71):
UQCRC2 MCM4 PCNA VIM VRK1 SDF2L1 MCM2 FGFR3 RAI14 MCM5 CDC25A FABP5 MSH2 ORC6 MYBL2 BRCA1 RFC2 CD200 DCK MCM7 GINS1 NOLC1 POLE2 ZWINT RBM3
HELLS BDH1 UBR7 LOC100505650 MCM6 CENPU SVIL NPTX2 DUT DSCC1 CDC45 CCND2 RAD51AP1 CDC6 PDSS1 TMPO GINS2 INPP5F NME1 CDCA4 CD24 DTL FANCI SINHCAF RRM2
RFC4 LIG1 CCNE2 MCM3 TRIP13 NPM1 RANBP1 MCM10 GJA1 CYCS MAD2L1 PCLAF FJX1 RFC5 RAD51 PRIM1 GNAS FEN1 RFC3 GGCT ARHGDIB
